Organism: Homo sapiens
Source: Enrichr library LINCS L1000 Chem Pert
Set type: genes differentially expressed after treatment with a drug or compound
Resource: https://clue.io/

Up-regulated or higher (76):
ABCA1, CENPC, HSPH1, CDHR1, AURKA, BSPRY, ADCY2, CACNA1G, B3GALT1, NR0B1, C2orf68, BNC2, GAPDH, NR0B2, CRELD2, CBLL1, PTK2B, CEP76, KCND3, C6orf47, FRMPD4, AMZ2, CLN3, UBQLN2, SMC1A,
TMEM258, PMAIP1, AP2S1, ABAT, EML3, ERLIN1, CDH3, CASKIN2, PLCE1, CFH, DICER1, CPD, ALDOB, PHGDH, DTNB, C11ORF48, RITA1, NPHP4, HSP90B1, LSM14A, CCL25, ASRGL1, FOXC2, EP300, ERGIC3,
MELK, KANSL1L, OGT, UBE2C, MVB12B, ZNF586, TRIM13, MAPRE3, ANKRD12, COL1A1, DCUN1D4, DERA, CD81, CEP97, ADH5, DVL1, NFATC3, H2BC8, NREP, DTL, SYNGR3, RBM15B, CEBPZ, LOXL1, AMT,
IGHM

Down-regulated or lower (51):
CCDC40 ACSBG1 TP53BP1 CCHCR1 APIP GRB10 L1CAM BBIP1 PFKL TANC2 TUBB6 NOTCH2 TBC1D31 NR1H2 PIN1P1 PPP2R5D DCP1A DICER1 NUP133 EGFR KCNK5 NOS2 ATP2B1 HPCAL4 CYSLTR2
CACNB1 GM2A MAPKAPK2 CDC14A CALHM2 CFLAR ABCE1 NRCAM TM9SF1 PSMD9 TALDO1 CUL4B ARHGAP32 GRM5 CD24 ASGR1 EIF5A DHRS2 IGF2R CSNK2A1 ABHD5 CASP6 C10orf95 HLA-DMA CSPG4
FUBP1

Gene set: CPC006 HA1E 6H-15-deoxy-?12,14-prostaglandin j2-10.0
